Organism: Homo sapiens
Source: CM4AI KOLF21J CRISPRi Gene Perturbation Atlas, Harmonizome

Up-regulated genes (358):
KLF5, CLIC5, SPOCK1, DDX17, CDHR5, SLC45A4, KIF24, OLFM4, WWOX, DMRT1, ZNF587B, MFGE8, ACE2, TNFSF13B, KRT10, ZNF835, KCNAB1, L3MBTL4, S100A2, SLC25A41, LRRC75A, RPL26, NQO2, PKD2L1, BCL2L15,
BTN3A3, PTCHD3, POU2F3, PIK3R6, RNF2, JTB, RAD51AP2, OLFM3, PCDHGB5, CHP1, HEXIM2, TRPM3, GLDN, EIF2D, PADI1, NINJ2, ARSI, C6, PCDHGA9, RPS9, ATF4, FIBIN, CTSO, PWWP3B, NBPF3,
RFX2, GDPD5, NALCN, FAM180A, SLC22A13, UPK1A, EMP1, SMARCD2, RASSF6, MLANA, RPL21, C20orf204, MIDN, OR6B1, RPL37A, ALKAL1, B4GALNT1, PRRT4, CXorf49C, SLC46A3, GPR108, EXD1, ALX4, MYBL2, TOMM7,
NPPB, RSKR, FGF10, EDN1, HAP1, ARX, MAPK8IP2, SERPINE1, PTCH2, ACTG1, KIAA0825, PATL2, TFPI, KCNIP3, TRIM74, RNF222, CKM, CXCR5, GGACT, ASAH2, PGAP2, EIF4G2, LBH, SPNS3, GAST,
DPPA3, PCDHA13, THPO, GAGE10, GABRB1, TCF7L1, RPL27A, KNG1, FAM240A, DCAF8L2, ESPNL, CACNB3, PLA2G6, HDGF, SLC25A48, H2BK1, PLGLB1, EFCAB9, OAS3, NSMCE1, ALK, CALR3, MUC7, NDUFAF8, NAT16,
COX6A2, TMEM50B, SORBS2, CPAMD8, TIAM1, C17orf78, RPL13, NPPA, EPSTI1, INSYN1, TPM1, C7, NLRP6, GABRQ, PSEN1, CATSPERD, SGCD, MNT, ACP4, RPS17, ROBO4, YIPF6, ADGRG3, GRIN1, PPP1R3C,
SAMD4A, NOTCH2NLR, RPL30, PFN4, UNC5CL, TAS2R3, EFS, MUC6, FAIM2, STX3, LY6K, CCDC178, SPMIP11, BTNL9, RPL5, CYP2C9, PPID, ZNF431, RPS27A, CNNM4, H4C11, TLR3, TBPL2, CLP1, EIF4B,
KCNK15, RPL13A, PRSS27, ANGPTL4, CD19, GAS2L2, DCAF11, SHC4, TXNIP, RPL7A, PROKR1, RPS23, INSM1, PRODH, SLC6A6, XAF1, ETV4, ASPA, CDKN2A, MTFP1, UCP3, THRSP, AMIGO1, OR56A1, SMTNL2,
SLC25A34, MEIS2, RPL41, SETDB1, OR52E5, GLIPR1, DGAT2, RPS15A, OR51I2, RPLP0, PTHLH, PRAP1, CDC42BPB, NLRP5, RPL6, CCDC7, STRAP, CHRNB2, SCUBE3, C11orf87, RSPH3, EIF1, ZFTA, SNTG2, CD226,
DPH1, TRIM75, HLA-DOB, CEACAM20, ANKRD40, FBXO47, UBL3, SLC5A1, CFAP206, ASB4, SMPD1, LKAAEAR1, NBEAL1, RPS12, SCRG1, MAP6, ACHE, FRK, BCAS1, PLAU, SPINK13, RPS6, LRRN1, AMER3, TREH,
KANK1, TTC29, GNAT3, ITGAM, ANGPTL3, LPA, SCGB3A1, HS6ST1, UPK3A, LOC124901449, POP1, MXRA8, PABPC1, SCGB1D2, SNX29, ST7L, EDC4, BTBD19, S100B, LBHD1, BATF2, ANKRD61, TSPAN32, HOXC13, EFCC1,
PRSS53, CDH22, KYNU, SEPTIN4, PNMA6F, MSH3, MBOAT4, RPS19, HOGA1, CD248, ACTA1, RSPH10B2, CTF1, PRKAR1B, GP1BB, PPBP, WFDC9, MS4A12, CEBPA, RRH, SCN1A, AKAP5, BCL2, ASAP3, ORM2,
RPL28, IAPP, AHR, PPP1R15A, GPR34, EEF2, FHL5, CTSF, ACER1, TAS2R46, CLRN1, SLC35B1, KLK15, MRAP, EEF1A1, TTBK1, PLK5, ABCA9, SH2D7, MUCL3, ADAM20, TENT4A, RPL24, HTR4, SHISA9,
SPDYE6, RACK1, LRMDA, SOWAHB, LOC122455342, TMPRSS2, INPP5A, RGPD3, ZNF502, CD27, GJA9, NXPE1, PCDHGA4, PAK1IP1, ZNF319, SPAG17, OR1L6, FOXP2, ACKR3, SLC22A7, CPSF4L, XYLT2, MLN, TRAM2, PTGER4,
SH3BP5L, IL1B, NLN, RPL34, ACSBG2, FAM3D, RPS18, PPP1R14C

Silenced gene: EIF3H
